GSE135514 2 V 0 DASATINIB HUMAN
Homo sapiens, Enrichr library RummaGEO DrugPerturbations 2025

Study: GSE135514
Set type: genes differentially expressed after treatment with a drug or compound
Resource: https://rummageo.com/

Up-regulated or higher (1393):
A1BG, AAAS, AARS1, AARSD1, AASDH, ABCA3, ABCA5, ABCC4, ABLIM2, ABLIM3, ACAD10, ACAD11, ACAP1, ACBD4, ACOX1, ACP5, ACSL1, ACSM3, ACSS1, ADAMTS1, ADAMTS14, ADAMTS17, ADCY4, ADGRG4, ADPRM,
ADSS1, AGTPBP1, AGXT, AHI1, AHNAK2, AK1, AK8, AKAP17A, AKNA, AKR1B10, AKTIP, ALDH18A1, ALDH1L1, ALDH1L2, ALDH3B1, ALG11, ALG2, ALKBH5, ALOX12B, ALPL, AMN1, AMPD2, ANGEL1, ANGPTL6, ANKMY2,
ANKRD27, ANKRD37, ANKRD42, ANO10, ANXA4, ANXA9, AP1G1, AP2B1, AP3D1, AP3S2, AP4B1, AP5B1, APBB3, APLP1, APMAP, APOL2, APOL3, ARCN1, ARF4, ARFGAP3, ARFGEF2, ARFGEF3, ARFIP1, ARG2, ARHGDIG,
ARHGEF10, ARIH1, ARIH2, ARL14EP, ARL2BP, ARMC9, ARPC3, ARRDC4, ARV1, ARX, ASAP3, ASB9, ASCC2, ASIC3, ASL, ASPG, ATF3, ATF6, ATG13, ATG2B, ATG4A, ATG5, ATG9B, ATL3, ATM,
ATOSB, ATP10B, ATP2C1, ATP5MC1, ATP6AP2, ATP6V0A2, ATP6V1D, ATP7B, ATP8B2, ATRN, ATXN3, B3GNT9, B4GALT7, B9D1, BAIAP2L2, BAIAP3, BBS4, BBS9, BCAN, BCAS2, BCKDHB, BCL11B, BCR, BDKRB2, BEST1,
BET1, BET1L, BEX2, BEX4, BIN1, BIRC2, BIRC7, BIVM, BKGD, BLVRB, BLZF1, BMP6, BNIP3L, BOD1, BPNT2, BRSK1, BSDC1, BTBD19, BTN3A3, BTRC, C10orf88, C11orf24, C19orf67, C1D, C1orf52,
C1QTNF6, C2CD2L, C2orf68, C2orf81, C4A, C5AR1, C6orf62, C9orf72, CACNA2D2, CADPS, CADPS2, CALCOCO1, CALCOCO2, CALCRL, CALR, CALU, CAMLG, CAPN7, CARMIL3, CARS2, CASP4, CASP9, CASTOR1, CATSPER1, CATSPERG,
CBFA2T2, CBX7, CCDC107, CCDC144A, CCDC200, CCDC40, CCDC47, CCDC9, CCNP, CCNT1, CCPG1, CCR2, CD163L1, CD248, CD63, CD68, CD72, CDC26, CDC37L1, CDC42BPB, CDC50A, CDHR2, CDK20, CDK5RAP3, CDK7,
CDON, CDR2, CEBPG, CELSR3, CENATAC, CEP104, CEP112, CEP85L, CERCAM, CETN2, CFAP251, CFAP263, CFAP36, CFAP43, CFAP44, CFAP70, CFAP73, CFAP92, CFAP96, CFI, CHCHD7, CHI3L1, CHMP2B, CHRNA4, CIB4,
CIMAP1B, CIMAP2, CLCN4, CLCN6, CLDN2, CLIP3, CLIP4, CLN5, CLTC, CNGA3, CNGB1, CNN1, CNOT11, CNOT9, CNPY2, CNST, COG1, COG2, COG3, COG5, COG6, COG8, COL4A3, COL4A4, COL6A1,
COMMD6, COPA, COPB1, COPB2, COPG1, COPS4, COQ10B, COX19, COX7A2L, CPEB3, CPLX1, CPNE6, CPVL, CPZ, CREB3L4, CREG1, CRELD1, CRELD2, CRIPT, CRLS1, CRY1, CRY2, CSF2RB, CTDNEP1, CTHRC1,
CTSF, CUTA, CUZD1, CXorf38, CYB561D1, CYB5D1, CYCS, CYLD, CYP27B1, CYP2R1, CYP4F3, DAB2, DACT3, DAD1, DALRD3, DAPK3, DCAF10, DCAF13, DCAF16, DCAF5, DCDC1, DCHS2, DCLK2, DCUN1D3, DDIT3,
DDR2, DDX1, DDX18, DDX42, DDX47, DDX50, DEDD2, DENND11, DENND2C, DENND4A, DERL1, DERL3, DESI2, DFFB, DGKA, DHDDS, DIABLO, DIS3, DMAP1, DMGDH, DMRT1, DMXL2, DNAAF3, DNAH2, DNAH5,
DNAI7, DNAJA3, DNAJB11, DNAJB2, DNAJB4, DNAJB9, DNAJC1, DNAJC10, DNAJC12, DNAJC25, DNAJC3, DNAJC4, DNAL1, DNASE2, DNHD1, DNTTIP1, DOC2A, DORIP1, DPAGT1, DPH7, DPP8, DPP9, DQX1, DRC3, DUSP12,
DUSP8, DUSP9, DYNC1LI2, DYNC2LI1, DYRK3, DYRK4, EDEM1, EEF1A1, EEF1AKMT3, EEF2K, EFCAB14, EFEMP2, EFHC1, EGFL7, EIF2AK3, EIF2AK4, EIF2B1, EIF2B3, EIF2D, EIF3D, EIF3F, ELOVL3, ELOVL4, ELP2, ELP5,
EMC7, EMD, EMILIN1, EML1, EML6, EMP3, EN2, ENTPD4, ENTPD7, ENTPD8, ENTREP1, EOLA1, EPOR, EPRS1, EPSTI1, ERCC5, ERLEC1, ERLN, ERN1, ERO1A, ERP44, ESYT2, ESYT3, ETF1, ETFBKMT,
ETS2, EVI5, EXD2, EXOC8, EXOSC1, EXT1, EXTL2, FAAH2, FABP3, FAHD1, FAM114A1, FAM117A, FAM149B1, FAM162A, FAM177A1, FAM184B, FAM199X, FAM220A, FAM227A, FAM229B, FAM47E-STBD1, FAM50A, FAM8A1, FAM91A1, FAN1,
FAR1, FBLL1, FBXL16, FBXO16, FBXO25, FBXO33, FBXO36, FBXO38, FBXO6, FBXO8, FBXW2, FBXW8, FFAR4, FGF21, FHIP1B, FIBIN, FKBP10, FKBP14, FKBP15, FLNC, FMN1, FNTA, FOCAD, FOLR2, FOSL2,
FOXO3, FOXO4, FRAT2, FRS3, FSTL3, FTL, FTSJ1, FUCA1, FUT3, FXR2, FYRD1, GABARAPL1, GAK, GALK2, GALNT3, GANAB, GAR1, GARS1, GATAD1, GATD3, GCAT, GCC1, GCGR, GDAP2, GDPD4,
GDPGP1, GFPT1, GFUS, GGCX, GHITM, GIPR, GK, GLG1, GLIS3, GLRX, GLRX2, GLT8D1, GMPR2, GNAI2, GNAL, GNAS, GNL2, GNMT, GOLGA1, GOLGA2, GOLGA3, GOLGA8B, GOLGA8N, GOLGB1, GOLPH3,
GOLPH3L, GOLT1A, GOLT1B, GON7, GOSR1, GOSR2, GPANK1, GPAT3, GPATCH1, GPATCH2L, GPN2, GPNMB, GPR107, GPR132, GPR155, GPR173, GPT, GPT2, GPX8, GRAMD1B, GRIN2C, GSDMB, GSTM3, GTF2B, GTF3C4,
GTPBP2, GZF1, H2BC15, H6PD, HACE1, HBEGF, HBP1, HDAC6, HDDC3, HDLBP, HEATR5A, HECTD3, HERPUD1, HGSNAT, HILPDA, HLA-DMA, HM13, HMBOX1, HMGCL, HOOK2, HOXB9, HPN, HSD17B14, HSP90B1, HSPA13,
HSPA5, HSPA6, HSPB7, HTR3A, HTRA3, HYAL3, HYKK, HYOU1, IARS1, ICA1, ICAM3, IDH1, IDI1, IFI27L1, IFIT1, IFIT2, IFNB1, IFRD1, IFT172, IFT20, IFT57, IFT80, IGF1, IGFBP5, IGFN1,
IKBIP, IL17RC, IL23A, IL6R, IMP4, INA, INAFM2, ING4, INHBE, INKA2, INPP5K, INSIG2, INTS10, INTS4, IPPK, IQSEC2, IRAK3, IRF6, IRGQ, ISCU, ISG20L2, ISL2, ITCH, ITGA1, ITGAX,
JAK1, JAK3, JAKMIP3, JMJD6, JMY, KBTBD3, KCNK1, KCNK6, KCTD11, KCTD20, KCTD5, KCTD7, KDELR2, KDELR3, KDM3A, KHDC4, KIAA0513, KIF1A, KIF20B, KIFAP3, KIFBP, KLC4, KLHDC10, KLHDC2, KLHDC7B,
KLHL35, KNDC1, KREMEN1, KRT81, KRTAP5-4, KRTCAP2, L3HYPDH, LACTB, LAMA1, LAMP1, LAMTOR3, LAMTOR5, LARP1B, LARP6, LARS1, LATS2, LCA5L, LCMT1, LCN12, LDHD, LDLRAD1, LGALS9C, LGR5, LIN37, LIN7B,
LINS1, LMAN1L, LMBRD1, LMCD1, LMNB2, LONP1, LONRF1, LOX, LPCAT1, LPIN1, LPIN2, LPO, LRRC27, LRRC41, LRRC73, LRRIQ3, LTAP1, LTBP4, LYPD3, LYRM4, LYST, LZTFL1, MACROH2A1, MAGED1, MAGEF1,
MAGEH1, MAGI1, MAGOHB, MAN1B1, MAN1C1, MAP1B, MAP1LC3B, MAP3K12, MAP3K13, MAP3K21, MAPK15, MAPRE3, MAPT, MARCHF8, MARCHF9, MATCAP2, MCAM, MED10, MED8, MFAP3, MFF, MFN1, MFSD2A, MFSD6L, MGAT5,
MGST3, MIA3, MIF4GD, MIGA1, MIOS, MIPEP, MKNK2, MKRN1, MKRN2, MKRN2OS, MLEC, MLF2, MMAB, MMP1, MMUT, MNT, MOCOS, MON1B, MON2, MORN1, MORN4, MPC1, MPIG6B, MROH6, MRPL37,
MRPL55, MRPS22, MRS2, MSANTD4, MSTO1, MTMR7, MTO1, MTOR, MTURN, MTUS2, MUC20, MUC4, MUSK, MXD1, MYCL, MYL5, MYNN, MYO7A, MYOM1, NAA10, NAA20, NAA35, NADK2, NAMPT, NANOS3,
NAP1L5, NAPSA, NARS1, NAT16, NBR1, NCAN, NCDN, NCR3LG1, NDEL1, NDFIP1, NDUFA10, NDUFS1, NDUFV3, NEBL, NECAB2, NECAP1, NEK11, NELFE, NEURL4, NFIL3, NFKB2, NFX1, NGEF, NHP2, NIBAN1,
NKAP, NKX6-1, NLRP1, NOCT, NOD2, NOL4, NOL6, NOM1, NOMO2, NPHS1, NPIPB15, NPRL2, NR4A3, NRBF2, NSUN2, NSUN4, NT5DC2, NUBPL, NUCB2, NUDT13, NUDT9, NUS1, NXPE3, NXT1, OAZ3,
OCEL1, OCIAD1, ODAD3, ODAD4, OGT, OPRK1, OPTN, OR2A7, OS9, OSBP, OSBPL2, OSCP1, OTOP2, OTUD1, OTUD5, OVGP1, OVOL1, OXNAD1, OXSM, P2RX7, P3H1, P3H4, P3R3URF-PIK3R3, P4HA2, P4HB,
PANX2, PAPSS2, PARM1, PARP6, PCDH7, PCDHAC1, PCMTD2, PCNX4, PCSK4, PCYT1A, PDE4A, PDE4DIP, PDGFRL, PDHB, PDHX, PDIA2, PDIA4, PDIA5, PDLIM3, PDPK1, PDSS2, PDXDC1, PDZD7, PEAR1, PEG10,
PER1, PES1, PEX6, PFN2, PGM1, PGM3, PGM5, PGPEP1, PGRMC2, PHF1, PHF20L1, PHF7, PHKA1, PHYH, PI4K2A, PI4KA, PIAS3, PIGA, PIGL, PIGP, PIK3C3, PIP4K2C, PIP4P1, PIWIL2, PIWIL4,
PJA2, PKD2L1, PLA2G12A, PLA2G4C, PLB1, PLCD1, PLD3, PLD6, PLPP5, PLPP6, PLPPR2, PMM2, PMS2, PNMA6A, PNMA8A, PNO1, PNPLA7, PNPLA8, PNRC1, POFUT2, POLR1B, POLR3A, POLR3D, POLR3E, POMT2,
POU2F2, PPAN-P2RY11, PPARA, PPARD, PPFIA3, PPIC, PPIP5K2, PPM1H, PPM1K, PPP1R11, PPP1R15A, PPP1R15B, PPP1R3G, PPP2R5B, PRDX5, PREPL, PRICKLE1, PRKAB1, PRKAR2A, PRKCSH, PRMT5, PRMT9, PRNP, PROS1, PRSS16,
PSG4, PSMC4, PSMD13, PTGES2, PTK2B, PTK6, PTPN22, PTPRB, PTPRM, PWP1, QPCTL, RAB11FIP5, RAB18, RAB1A, RAB22A, RAB26, RAB30, RAB39B, RAB3A, RAB3GAP2, RAB6B, RAB9A, RABGEF1, RABL2B, RARB,
RARS1, RASA3, RASAL3, RASGRP1, RBKS, RBSN, RDH11, RETREG1, REXO2, RGL3, RGPD1, RGS16, RGS9BP, RHCE, RHOQ, RIC1, RING1, RINL, RINT1, RIOK3, RIOX2, RLBP1, RLIM, RNASEL, RNF112,
RNF113A, RNF141, RNF181, RNF187, RNF213, RNF216, RNF41, RNMT, ROPN1B, RORC, RPL17-C18orf32, RPN1, RPS6KA2, RPS6KC1, RRAGC, RRAGD, RRAS, RRBP1, RRP12, RSU1, RTF2, RTL10, RWDD2A, SAMM50, SAR1B,
SARAF, SARM1, SAT2, SCAMP3, SCARB1, SCARF1, SCEL, SCFD1, SCFD2, SCGB1D1, SCN3B, SCO2, SCYL1, SDCBP2, SDE2, SDHB, SEC13, SEC16A, SEC22A, SEC22B, SEC23A, SEC23B, SEC23IP, SEC24A, SEC24C,
SEC24D, SEC31A, SEC61A1, SEC61G, SELENOI, SELENOK, SELENOM, SELENOS, SEM1, SEMA3B, SENP2, SENP5, SEPHS2, SEPTIN2, SERP1, SERPINA1, SERPINB6, SERPINF2, SERTAD3, SETD7, SEZ6L2, SF3B1, SF3B6, SFXN3, SGCE,
SH2D3C, SH3BGRL, SH3GLB1, SHC2, SHOX2, SIAH1, SIAH2, SIDT2, SIGLEC1, SIKE1, SIRT2, SIRT5, SKIC2, SKIC8, SLC11A2, SLC16A13, SLC16A4, SLC17A5, SLC18B1, SLC1A1, SLC1A4, SLC22A15, SLC22A17, SLC25A32, SLC25A38,
SLC25A46, SLC25A51, SLC2A10, SLC30A4, SLC30A5, SLC30A9, SLC31A1, SLC33A1, SLC35E1, SLC35F6, SLC37A3, SLC38A12, SLC39A11, SLC39A13, SLC39A14, SLC39A7, SLC41A2, SLC46A3, SLC49A4, SLC50A1, SLC5A5, SLC60A1, SLC8A2, SLC9A4, SLC9A7,
SLC9D1, SLPI, SMAP1, SMAP2, SMARCAL1, SMIM10L2B, SMIM11, SMIM14, SMYD3, SMYD5, SNAPC3, SND1, SNIP1, SNPH, SNTB1, SNX14, SNX19, SNX2, SOAT1, SOCS4, SOS1, SPAG16, SPAG4, SPAG9, SPART,
SPATA17, SPCS1, SPEF2, SPRYD7, SPTBN4, SPTLC2, SPTY2D1, SRMS, SRP54, SRPRA, SSBP1, SSR3, SSR4, ST6GALNAC4, STAM2, STARD3NL, STAT2, STC2, STK40, STT3A, STX12, STX16, STX4, STX5, STYXL1,
SUCO, SUPV3L1, SYAP1, SYCE1L, SYCP2, SYNGAP1, SYP, SYPL2, SYT17, SYT4, SYT5, SYTL1, SYTL5, SYVN1, SZT2, TACC1, TAF13, TAFA4, TAGAP, TARS3, TAS2R4, TASP1, TBC1D10C, TBC1D20, TBC1D23,
TBC1D25, TCTA, TDRKH, TEC, TES, TEX36, TFF2, TFG, TGDS, THAP8, THBS3, THEMIS2, TIGD4, TIMM23, TIMMDC1, TIMP1, TINF2, TLCD2, TLX2, TM2D2, TM9SF2, TM9SF3, TMBIM6, TMC4, TMCC3,
TMCO1, TMED2, TMED4, TMEM120B, TMEM151A, TMEM154, TMEM167A, TMEM178B, TMEM182, TMEM184A, TMEM198, TMEM205, TMEM214, TMEM216, TMEM223, TMEM248, TMEM263, TMEM39A, TMEM40, TMEM41B, TMEM50B, TMEM61, TMEM62, TMEM63C, TMEM67,
TMEM86A, TMEM92, TMF1, TMTC1, TMUB2, TMX2, TNFAIP8L2-SCNM1, TNFSF15, TNIK, TNKS, TNNI3, TOMM6, TOR1AIP2, TP53BP1, TPD52L2, TPMT, TPRG1L, TPT1, TRAK2, TRAPPC12, TRAPPC6A, TRIM10, TRIM38, TRIM52, TRIM7,
TRIM9, TRMT11, TRMT112, TRMT2A, TRMU, TRPV3, TSC22D2, TSNAX, TSPAN31, TSPAN5, TTC3, TTC7A, TTC8, TTLL11, TUB, TUBA4A, TUSC2, TXNDC11, UAP1, UAP1L1, UBA5, UBA6, UBAC2, UBE2B, UBE2M,
UBE4A, UBFD1, UBR1, UCHL1, UCHL3, UFM1, UGDH, UGGT1, UGGT2, ULBP1, ULK4, UPRT, UQCRC2, USO1, USP15, USP18, USP36, UTP6, UVSSA, VEGFA, VEPH1, VIM, VIRMA, VMAC, VPS26C,
VPS33A, VPS39, VPS53, VSIG2, VWDE, WARS1, WDFY2, WDR19, WDR25, WDR26, WDR36, WDR41, WDR5B, WHAMM, WHR1, WIPI1, WRN, XKR8, XPC, XPNPEP1, XPOT, XRRA1, YAE1, YIF1A, YIPF2,
YIPF4, YIPF5, YKT6, YPEL4, YPEL5, YTHDF1, ZBTB18, ZBTB43, ZBTB47, ZBTB5, ZCCHC7, ZDBF2, ZDHHC24, ZDHHC9, ZER1, ZFAND2A, ZFAND3, ZFAND4, ZFYVE9, ZHX3, ZIC4, ZMYM5, ZNF10, ZNF12, ZNF140,
ZNF222, ZNF226, ZNF229, ZNF274, ZNF283, ZNF331, ZNF34, ZNF417, ZNF432, ZNF44, ZNF444, ZNF460, ZNF526, ZNF529, ZNF540, ZNF543, ZNF547, ZNF548, ZNF550, ZNF559, ZNF561, ZNF565, ZNF568, ZNF577, ZNF587,
ZNF594, ZNF599, ZNF664, ZNF674, ZNF7, ZNF70, ZNF75D, ZNF773, ZNF805, ZNF841, ZNF862, ZNF865, ZSCAN1, ZSCAN30, ZSWIM6, ZSWIM8, ZXDC, ZZEF1

Down-regulated or lower (1719):
HNRNPL, ARHGEF11, PRKD3, TMEM237, PDCD2L, PFAS, AMBRA1, NFKBIZ, NFKB1, DTX4, SLC25A19, FANCI, PAFAH1B3, PCIF1, CDKN2C, NCAPH, ATXN10, CIP2A, C11orf98, FOXD2, INSR, NRP1, FMNL3, CCT2, RBM3,
ARL6IP4, PPP2R1B, CAPN2, MYBL2, VRK1, RARG, PODXL2, STAT5A, CDC25B, HJURP, GAS7, KRT13, ERP27, H2AC7, ESPL1, ARSD, SFPQ, CKAP2L, RBP4, SEMA3F, TUBB, POLA1, PCDHGA5, COL15A1, MTCL1,
RHBDL2, MYORG, CCT5, IL17RB, MRPL9, SLC5A6, PAQR8, MYOF, PIMREG, KANK2, DCK, FAABTP, FBXO5, CDC25A, DNASE1, RAB11FIP3, ACVR1B, KIAA1549L, DCAF12, TP53, UTP20, GART, IFFO2, GLUL, PATZ1,
AUNIP, ECT2, NAP1L4, RAD54L2, TBC1D1, REXO5, TRIM3, ATXN7L2, HRNR, NKX3-1, NDRG2, CIART, TACC3, TMEM51, HNRNPAB, ANKRD36C, NKX1-2, FANCB, NUMBL, STRIP1, CLDN8, AURKA, NUP188, HAAO, AURKB,
CUEDC2, DECR1, ACKR2, CCT4, PM20D1, NCAPD3, PTGES, FOXI1, SMARCD1, MIS18A, PBX3, KRT75, CKAP5, CCNE2, EVL, RACGAP1, EEF1AKMT1, BEND7, SMARCC2, SRSF7, NPRL2, MAG, KIFC1, USF1, GRK6,
KYNU, PTGFRN, SLC25A5, KLHL23, MACROD1, FAM111B, ATRIP, GINS4, KIF13B, KIF20B, HYLS1, DHX30, SH3TC2, LANCL1, NME4, CDCA4, C8orf33, PPIF, SFMBT1, SUV39H2, WSB2, ZNF219, FRMD4B, AADAT, SH3RF3,
SLC15A3, NCOA4, UXT, CD6, KIF2C, PYCARD, TFCP2L1, YIPF1, TMPRSS13, CDC123, S100A7A, HUNK, LUZP1, PTCHD1, IL27RA, MCM4, TIPE3, LGALS9, SOD1, NAE1, CXXC5, ACLY, HYCC1, CORO1A, ZNF835,
C21orf58, PAPPA, MYH9, GALNT6, IQCC, KLK9, SANBR, TIPIN, WDR12, POLR1F, NEMP1, STMN1, PLK1, QTRT2, IRX5, EXOC7, FGFBP1, EMC1, DNAJA1, ZNF653, CBFB, CCDC150, S100A13, ANP32B, SLC41A1,
ZWINT, RBL1, WEE1, IGSF3, ITGA9, ZNF257, NT5C3B, NXN, C1QTNF1, CHD3, RRP1B, NMI, C5orf34, RAI1, LRP5, GLYAT, ZNF445, DIAPH3, GMNN, USP39, PTBP2, SLC35G1, PDGFC, NAA60, SYK,
KRT5, PRKAR2B, MPP2, MTARC1, C2orf72, MTF2, SWAP70, DLGAP5, C9orf152, CHTOP, GRWD1, PITX1, TYRO3, DEPDC1, ANKRD13B, TET3, RAB31, KLK14, IPO5, KRT6A, FUS, NEU3, CDK2, PSMC5, CSTF2,
YWHAQ, GJD3, PPP2R5D, KRT79, PGBD1, SGMS1, NUP205, KIAA0040, NKD1, CMAS, TRIM21, MPZL1, TTF2, KIF18A, PDLIM7, PHF2, FN3KRP, TACSTD2, DCLRE1A, PAX7, DNMT3A, EZH2, XTBD1, SH3KBP1, WDR1,
NCAPG, KIF22, MCM10, DIAPH1, NINL, HDGFL2, NUDT15, SARNP, SULT2B1, KHDRBS1, CCDC136, ADGRA3, SMAD7, CEP85, HASPIN, RNASE6, CDK14, HMGB2, NUP160, RAD51C, CRTAC1, UHRF1, COL4A2, SDR42E1, SP6,
SLC23A1, PLXNA1, HMGN2, NRF1, RTTN, GLYATL2, MYO1E, OIP5, TRMT5, MARS2, UBE2E1, CCM2L, PPP1R1B, DSC3, CDC25C, SOX13, ANAPC7, NBPF10, POLR2L, MASTL, RERG, MRTO4, ZNF440, SHROOM3, EIF4G2,
SHMT1, SCML2, NPR2, PSRC1, MPHOSPH6, HNRNPU, RNASE1, NTN4, TSLIG3B, GLMP, DCAF15, C18orf54, ERLIN1, NIN, ZNF45, MGP, AK4, HR, NBPF1, ABL1, EZR, DHX15, ILF3, STAP2, LMNB1,
HOXC12, NECTIN1, ASPM, HMCES, TP53I3, H2AX, SUV39H1, SETMAR, PLEKHG3, RFT1, ZNF124, SET, ACY3, MMP7, JADE2, VSNL1, AKR1C2, HINT1, LDLRAD3, FUT2, BCL2L11, ZNF689, ZNF273, RAD54B, PSMC3IP,
ZNF703, ERMP1, TRAF5, HES2, KLF12, PTBP1, SH2B3, RAN, BUB1, RHBDF2, MAD2L1, PKN3, SRSF6, SOX4, RANBP3, H3-3B, ZNF768, SFTPC, ATAD5, CYB5R5, ITGA2B, ARHGAP23, SNN, FARP2, PSMA4,
PRPSAP1, TRIOBP, FAT1, ARHGEF26, NRGN, SBK1, LIMD2, ESCO2, PLPP3, CROT, PLEKHA4, STK39, SORBS1, STIL, PTTG1, TCAF1, SCG5, LRR1, PDSS1, UBE2C, PRKX, NLRP2B, H2BC9, H2BC4, ZNF85,
LETM1, ATXN7L3B, CDK2AP1, BTBD8, TIMELESS, VCL, HPRT1, MDGA1, TCF20, CMIP, VWA2, FXYD6-FXYD2, DBF4B, ZNF74, SPTB, CREB3L4, TEAD2, CEP78, CDCA8, GUCD1, TIAM1, TPM1, SLC16A10, NUF2, PLD2,
LOC102724428, EVA1A, ADNP, CHST11, IL22RA2, SHB, GPR27, PTGIS, GPR160, ALDH1A1, SLC37A1, TIFA, MEGF10, SERTAD4, HSD17B2, BTN2A1, GABPB2, EXOC6B, KRT14, CCT3, ZNF821, SRCIN1, CDKN3, TMEM268, SLC6A2,
NRARP, TMEM63A, ASRGL1, NOL9, PBX1, HSP90AB1, KNTC1, PTPN9, TSKU, RRM2, DIXDC1, PLEKHA6, GINS2, PRKCQ, PIGU, C6orf141, ERBB2, CEL, PBX4, STRA6, CCNE1, CRCP, GSTO1, CDAN1, UPF1,
PCDHGB2, HYI, RNF115, ZNF695, CAV1, TIMM10, MYD88, DEK, KRABD3, PLK2, TMEM109, YBX3, CLCA2, LDB2, CD109, LYAR, TSPAN3, BCKDK, POLR1E, FHDC1, RAP1GAP2, SEMA6B, MCM3, LAD1, NFASC,
RIBC2, TOMM34, NUP155, KIF23, GPSM2, TBX19, SLC27A3, BIRC5, SMPD2, CENPO, CHDH, ZNF486, TEN1, PRRX2, SLC25A13, STARD13, CENPM, SMAD3, YTHDF2, TMEM201, YAP1, EIF4A1, TRAIP, AKR1B10, CAMK2G,
KCNK2, GJA5, FAM20C, RUVBL1, SLC52A3, BRCA1, ST6GAL1, KPNA2, TNNC1, SLC16A2, IRX3, GM2A, CD82, TTLL12, TBXAS1, STAC2, FHOD1, SPRYD4, TTLL4, TRIM14, TRIM13, SMTN, PLPP2, AKR1C1, WDR82,
PDE4B, INCENP, PGRMC1, ALDH1B1, TOE1, ATP6V0D2, ST3GAL5, STARD8, ST3GAL1, SCNN1B, GRHL3, IRAK1, ATAD2, DMAP1, NCOA3, TAF15, KRT6B, NUDT1, BYSL, INTS12, PLAAT4, AFG3L2, PCGF3, AMIGO1, PACSIN1,
NPPC, TMEM106C, POLD3, NEURL1B, EFNB2, DSCC1, LPCAT2, LYNX1-SLURP2, RBM5, NCAPD2, TONSL, BAZ1A, PDE6D, MX1, NSD2, CDK18, MAN2B2, TTC4, PSME3, POMGNT1, CHRM1, RUMY4, FIRRM, AHCY, CACNB3,
GTF2H4, PIP5K1C, SH3PXD2A, RNF144A, SH3BP4, KIAA1217, PUS7, FANCE, CAMK1D, LDHB, SIX1, APCDD1, ASIC1, DHDDS, MRPL35, SLC43A3, DTD1, PLEKHO1, ZNF704, SVIL, ZWILCH, ZBTB39, NLGN3, SLC29A1, CCDC86,
DTNBP1, ETV4, SSX2IP, RIOX1, THUMPD2, PPY, PLCH1, DNAJC9, DPF1, WTAP, C1orf115, SDHAF4, DDX52, TCOF1, H4C15, IL17RA, TUBGCP3, SOWAHD, CDCA2, PAQR4, CUL1, SH3RF2, PCNX2, LSM2, TRERF1,
MINDY4, PTPRJ, HOXB7, CDCA3, STIP1, DAB2IP, JADE3, PLCG1, SNRK, PRR19, CDT1, CASP6, TRAF3, ZNF611, FRMD4A, NEIL3, ELOVL2, TNS3, BLM, ABCF2-H2BK1, BCL11B, CIB2, GPATCH4, ANXA8L1, FANCD2,
DNMT1, RASSF10, CYTH3, MYCN, CAPZB, CRYBG1, SMARCD2, CHAF1A, CTSB, S1PR5, ZFP36L2, DENR, MACROH2A2, CEP55, CTPS1, KCNH8, SNX6, ZNF714, NFYC, RABIF, RNF8, BARD1, SMC4, PPP1R14B, DGCR8,
CENPX, PPME1, RBM14-RBM4, ICOSLG, USB1, CBL, CCDC69, ABTB2, LRRC8C, CENPU, RAP2B, ABCG4, S100A2, LMNA, AKAP5, MCM7, RGCC, MND1, ZNF101, NRROS, ANO7, TGFBRAP1, PHLDA1, ZNF395, IGFBPL1,
ELF2, PHC2, ANKFY1, ST6GALNAC5, GRB14, ACER3, DHTKD1, PSMB8, TJP2, BCOR, NME1, FERMT1, DZIP1, CX3CL1, TPGS2, SH3PXD2B, DHCR24, ITGB7, NUP107, SKA1, BZW2, CCDC77, ARHGEF39, PROM1, CERS2,
PARP14, PARPBP, LMNB2, RCC1, CHEK2, SCN1B, TRIM26, SF3B3, NCS1, PRICKLE2, UNC119, ISLR, TYMS, MDK, PRR5L, UBQLN4, ARMC7, FLOT2, PRKDC, MAD2L2, KRT4, ARHGAP20, TRMT2B, MTFMT, BRIP1,
NSMF, RRM1, PLS3, CES1, SPEG, DCXR, MPZL2, MPND, TESMIN, ARRB1, DCP2, TPX2, EDAR, CENPN, B3GNT2, MARCKS, ZNRF3, GBP1, NEFH, CCDC9B, SPIDR, HAS3, NGDN, TIPE1, PEMT,
FZD5, CHURC1-FNTB, BRD9, FANCM, DHX33, MYO1D, PRIM1, SACK1B, ZNF778, CADM4, C11orf86, CPAMD8, CTNNB1, ZNF35, PRR11, CCL22, P2RY2, LIMA1, TEAD4, ZNF185, GEN1, POTEF, IER5, FAH, CCT7,
TUBB6, RAB33B, RBBP4, ANKH, NFIB, ZFP30, PIP4K2B, TOR1A, TCHH, SSRP1, DKC1, ZNF845, CTXN1, TFAM, SLC9A8, FOXRED2, TSPAN14, CAPN1, HCN4, PCNA, ZFP69, COPG2, ADAMTS4, NUP88, SKA3,
SEH1L, HSP90AA1, RHBG, RPP25, PTK7, AGR2, NASP, AZGP1, PTPMT1, CMPK2, ZNF300, NFKBID, RASSF8, CD44, CRACDL, MADD, RIPOR2, IFT22, RNF220, FZD1, BACE1, TROAP, FANCG, WDR76, SAMHD1,
TINCR, GGA3, TRIB2, VASH2, ZNF701, TWIST2, TRIP13, RCCD1, HNRNPM, CENPI, ZNF367, LBR, TTC9, RFC5, PPP4R1, RPL36, CDC42SE1, ALDH1A3, PSD4, LOXL3, AIF1L, POLG2, DNA2, ABCB10, PHF11,
HROB, MXD3, RBMX, IP6K2, CCDC14, ITPKB, ZFP64, SAAL1, TUSC3, ELFN2, TCF7L1, PITPNM3, VPS72, ERG, ARK2C, FARP1, DHRS11, KIRREL1, OLFM4, RNASE3, SPC24, AQP2, SERPINB8, HMMR, PCLAF,
ALG6, ERCC6L, SUFU, SRC, CAMK4, GPN1, FOXM1, GINS3, DMD, C1QL1, CYP26B1, SPATA13, CBR3, B4GALT2, NOPCHAP1, MKI67, CYP27A1, POLR2G, NCK2, CD99L2, STOX1, CACNG4, IFIT3, ICMT, CENPF,
STARD7, DONSON, PARVA, DLG5, LRIG1, PRMT6, ELAVL2, FBXW4, LAMB1, SLC22A23, SUMO2, STAT5B, EPPK1, PIF1, TFAP2C, TEF, CCNB2, IL20RA, OAS2, KLK10, ATP1B1, CDKN2A, TMEM54, SPINDOC, PRIM2,
NELFCD, TICRR, SDC1, COTL1, UCK2, NAGS, RAD54L, DCC, MMACHC, FGD1, RCAN3, CKS1B, DBNDD1, TTI1, CERS1, BLMH, LSM11, VDR, KAT2A, TLE4, SNAPIN, CRABP2, U2AF1, EXO5, EPHB3,
RFC3, ARHGAP19, H1-5, HMGB3, ITGAM, CENPH, LHX2, WT1, DHX9, EXO1, APOBEC3C, KCTD3, HEMK2, IGFBP4, KCTD9, SPDEF, CNN3, MAP3K5, SLC6A14, HDGF, CITED4, SPPL3, CTPS2, OAS3, HSD11B2,
ENC1, FAM117B, CLSPN, ACYP1, VANGL2, VAV2, FKBP4, PRKCD, LAMA4, EPHB2, SRPK1, MYEOV, ATP2A3, PARD6G, DMTN, TECR, C2CD2, NFKBIA, SLC6A11, POLR3C, CRLF3, LFNG, DUSP4, CCDC102A, ZNF180,
SERPINH1, RBBP7, PLP2, CEP162, LIN9, GGT5, E2F7, B3GALNT2, DDX20, XRCC1, CMTM7, NBPF8, GBGT1, CORO1C, ABHD17C, DGKZ, YWHAH, GEMIN5, DDIAS, IPO9, IGFBP2, NETO2, AKAP1, BCL11A, UBXN2A,
MUC5B, CD83, POLK, GEMIN6, TUBA1B, DTX3L, ARHGAP33, POLE2, ZNF761, WNT6, TMEM39B, SLC34A2, AFAP1, SLC6A4, PON2, ENTREP3, MEX3A, FAXC, BICD2, ZBED5, SUN2, RAB3B, UTP4, AREL1, MAP3K6,
FANCA, PHETA1, FGFR1, POLR2D, GGT6, RPP30, ACTN1, RALB, E2F8, CCNA2, DYNC1LI1, XPO1, GPR153, CCNF, PADI2, MGST2, USP13, GRK5, UCP2, PIK3R3, ZNF492, TP73, ADGRV1, CZIB, SGO1,
KMT5A, GAREM2, KDM2B, CKAP2, WNT10B, CENPK, CATSPERB, RFWD3, TRIM62, RAB3D, SIM2, GTF3C6, GPD2, DDX39B, ZNF90, MCU, SRSF3, DRP2, IVNS1ABP, SEC14L3, LPAR2, CNIH2, SLCO2A1, PTPN1, FZD7,
ARL6IP1, KIF11, MAPRE1, CDC7, KCNC4, CDCA7, PSME2, MYB, MSRB3, KCNN4, TRIM59, RASA4, FOXA1, ITGB3BP, STARD9, SYT12, ASF1B, MAZ, SOX11, TNFAIP8, GLI3, CENPE, SEPTIN11, DNMT3B, VSIG10,
TXN2, GNB1, ATP5MC2, NDC1, SACK1D, MPRIP, DOCK9, GLIPR2, RASGEF1B, TTF1, APOLD1, SLC1A3, MARCKSL1, MPP3, SAMD1, LDAH, MRPS18A, SACK1H, HMGB1, DLX1, MAPKAPK3, EPHB4, NSMCE4A, CTSC, CABLES1,
HCAR1, ISOC1, BAG1, IKBKE, TUBGCP4, RNASEH2A, ECE1, FOXP4, TSC22D3, NRM, ZNF100, MED17, PHTF1, GRTP1, CAMKK2, RAD21, ELMOD3, CYP2S1, ZNF232, SGCB, ZNRF1, SMIM29, FAAP24, UNG, PANK2,
RTKN, ATP13A5, NDE1, OLFML3, LRFN1, RBPMS2, GRID1, EXOSC2, TGIF2, DENND1A, INPP5B, CTDSPL, VRK2, SVBP, SH3RF1, NDC80, TNPO2, LMO4, COCH, SH2D7, MAML1, KIF20A, ARAP3, KIF4A, SOCS1,
PAXIP1, CGAS, STEAP4, RAPGEF4, ZNF431, EBPL, SLC12A2, IMMP2L, SLC29A4, PER2, APP, TCF7, LXN, DHRSX, DEPDC1B, LRRC57, PRAG1, GRAMD2A, SIRPA, HADH, LANCL2, TBC1D31, SEPHS1, WNT5B, LIPG,
EMP2, GPR55, BTBD3, B4GALNT3, NQO1, BMP7, PRXL2B, CALML5, SCARA3, CPT1A, MMS22L, SUPT16H, MRPL11, TMTC4, SLC48A1, GTSE1, CCHCR1, STX6, SMIM7, DOK4, TAPBP, BARX2, PSEN2, POLE, SELENON,
EFTUD2, WNT7B, ARHGDIA, VIPR1, BCL2L1, RBM23, EEIG2, LOC102724023, CAMK2N1, PADI3, RABL6, AKIRIN2, RFC4, SPC25, JUP, MMP15, TUBB4B, CCNB1, KIF15, SMURF1, MT2A, KLRG2, HAUS8, B3GLCT, ZNF48,
TUBA1C, NEK2, XRN2, ITGAL, PLXNA2, ZNF496, AP3M2, EVPL, MYC, IER3, ZNF519, KRTAP3-1, ZC3H4, PKM, SPATS2, NT5C, CFAP20DC, PABIR2, DCAF4, SIGMAR1, MAP7D2, MCM5, CRISPLD2, VSTM2L, PHF19,
ZNF195, CPXM1, HHAT, CEMIP, CENPV, PLEKHG2, IL1R2, SLC4A11, HIP1, ACRV1, NUP210, P2RY6, NOC3L, PLEKHH1, ALDH4A1, ACTG1, ABCB9, LRIG3, FAM81A, FAR2, HEATR3, SLC44A2, ARHGAP8, MLLT6, OSBP2,
SGO2, CPOX, ZFHX2, WDHD1, PXDN, HMGA1, SKI, BTBD2, RPLP1, SLIRP, LRFN4, GSTCD, KRI1, NCAPG2, TAPT1, EFNB3, RMI1, AVEN, ANPEP, UBE2A, PPP1R8, RRP36, TMOD1, PLEKHG7, DTNB,
ZNF724, KNSTRN, POLR1A, RASSF2, AP1S1, ABCC3, IRX6, CEP135, CASZ1, VANGL1, PSMD1, RASA4B, MTFR2, SMAGP, ADGRE5, UBE2E3, CDC6, ZNF625, CHAF1B, CENPL, PLCB2, NONO, MRPS6, LGR6, MCC,
ERAP2, SGK1, RAP1GDS1, NFE2L3, TLE5, MICB, EVA1C, WDR5, MCM6, TOP2A, KRT23, SELENOW, SHCBP1, PBK, TM4SF1, POLR3K, CSNK2A2, NOP56, PER3, FEZ2, ITGB4, SULF2, TRIM22, CPNE2, RGMA,
ZNF738, HOMER3, RGS12, PDCD2, TTC31, SPTSSB, TTC39C, CCDC3, SLCO3A1, MELK, KIF18B, TMPRSS4, IRF2BP2, PITPNB, MARK2, DNAJA2, ALDH7A1, GRHL2, TP53I11, ULK2, METAP1, PABPN1, RAB29, B4GALT5, STK4,
SLC35D4, SPDL1, HOXC9, C9orf40, NIP7, YPEL1, TMPRSS2, PLK4, HNRNPK, GMEB1, RFX5, TLE3, ENOX1, MRPS7, PRMT3, LNX1, SRSF2, GJC3, SORD, RBBP8NL, VIT, RCC2, RAD51AP1, TGFB2, PSMD11,
CBX3, TMEM18, CISD3, XRCC2, BRI3BP, SYT7, CNTNAP3, UBASH3B, CRTC3, NUP62, CSE1L, CDC45, CENPA, NOP16, CSK, ATP9A, GTF2I, CHRNA5, ADRB2, ZFTA, KDM1A, NHSL1, SFRP1, CDC20, KIF14,
ADORA1, TINAGL1, PLSCR3, SLC16A14, XRCC6, AFAP1L2, ANO1, SIX2, EWSR1, GEMIN4, GABPB1, RAB15, PALMD, SALL2, TLR1, PTPRG, TARDBP, ZC3H7B, ITGB5, KIF26B, CARM1, GINS1, CPNE1, FBLN1, HACD3,
BEND3, EPN3, SPAG5, MTHFD1, MRM2, PRIMPOL, PPP1CC, MTA1, RBM17, ATP1A4, TTK, YWHAE, DUSP6, BDH1, PALD1, ACP2, SMARCA4, ACTR3, ATP6V0E1, HS6ST1, YEATS2, DTL, RAD51, IQGAP3, STS,
ASCC1, ZNF71, TLE2, MRPL39, ZDHHC7, FOSL1, CENPQ, EFNA5, HELLS, ANLN, LIPK, ARHGAP11A, MAT2A, TALDO1, ANXA2, HNRNPA2B1, CASTOR2, MEIS2, CHEK1, ZGRF1, CBX2, OPN5, PITPNM2, EXOSC9, HDAC1,
ATF5, INTS14, TNIP1, SMG9, AMOT, AHDC1, SPTBN1, RAD51D, KIAA0930, CLN6, SAP30, KDM3B, CD9, RTKN2, USP46, ACACA, ZCCHC3, C12orf43, MRPL40, TSPAN2, MAST2, ZNF416, ANKRD44, TWNK, GALNT1,
ASDURF, UNK, ZC4H2, EFHD2, CEP152, SNX7, TOMM22, ARHGAP25, PCDHGB5, NSUN7, CEP72, RBM38, NFAM1, AXIN1, GYG2, SLC25A21, PRC1, ARHGAP40, CEP15, CACHD1, KIF3C, C17orf75, RALY, UNKL, CDK1,
SEMA4D, ARL2, NAB2, SPECC1, PROM2, CCDC88A, EI24, SLC39A1, CCND1, SLC35F2, BUB1B, PRG2, E2F3, CXCL16, NHERF2, IL17RD, ETV6, DDAH2, HS6ST2, EHMT2, PLOD1, NRL, SOCS6, TMEM164, HENMT1,
HOXC11, GNA15, C1orf116, CHAC2, PLEKHA7, MGAT4A, UCKL1, KNL1, IFNGR2, AXIN2, FOXQ1, ID1, SPTBN2, NUSAP1, CAMK2B, TKFC, CHST3, SPRY4, ZNF362
